Set: PIK3CA.PIK3CB.PIK3CD.PIK3CG.PRKDC CPC014 MCF7 24H:BRD-M16762496-001-01-9:10
Species: Homo sapiens
Database: KEA3, L1000FWD kinase drug targets library
Content: genes that change under drugs that target the kinase (L1000)

Genes (412):
ABCC4, ABCF3, ACADM, ACAT1, ADGRG2, ADH1B, ADI1, ADM, AGPAT1, AGR2, AGRN, AHCYL1, AIDA, AK2, AKAP12, AKR1B1, AKR1C3, AKR7A2, ALDH1A1, ALDH1A3, ALDH5A1, ALKBH1, AMFR, ANGPTL2, ANXA11,
ANXA7, AP2M1, APPBP2, ARHGEF3, ARMCX1, ARMCX6, ASF1A, ASPH, ASPN, ATP1A2, ATP1B1, BACE2, BAG1, BAG3, BAG5, BAMBI, BASP1, BCL2A1, BTG1, CA12, CA2, CALD1, CANT1, CARS2, CAV2,
CAVIN1, CBS, CCN1, CCN2, CCNA2, CCND2, CCNF, CD14, CD44, CD58, CDC42EP3, CDC42EP4, CDCA4, CDK2AP1, CDK4, CDKN1B, CDKN2A, CDS2, CEACAM5, CEBPA, CENPA, CGRRF1, CHMP3, CHMP4A, CKB,
CLIC4, CLTA, COBLL1, COIL, COL10A1, COL11A1, COL18A1, COL1A2, COL3A1, COL5A2, COL6A1, COL6A2, COL6A3, CPE, CPM, CRLF1, CRNKL1, CSNK1D, CSNK2A1, CST1, CST4, CSTA, CSTF1, CSTF2T, CTDSPL,
CX3CR1, CXCL14, CYBRD1, CYP1B1, DAAM1, DACH1, DBN1, DCTD, DDX52, DGAT1, DHCR24, DHRS2, DKK1, DNAJB1, DSP, DVL1, EAPP, EDEM1, EFEMP1, EIF5A, ENO1, EPAS1, EPM2AIP1, FAM3C, FBLN1,
FBP1, FCGBP, FGFR3, FIS1, FKBP10, FOLR1, FOXJ3, FOXO3, FST, FUT4, FZD7, GAA, GALNT12, GALNT6, GATA3, GATAD1, GATM, GINS1, GLCE, GLRX, GLUD1, GNB1, GNG10, GNG12, GPNMB,
GPRC5A, GPX1, GRWD1, GSN, GSPT2, GSTP1, GUK1, H2AC8, H2AX, HIGD1A, HLA-DQA1, HNRNPA3, HOMER2, HP, HSPA13, HSPA1A, HSPA2, HSPA6, HSPA8, HSPD1, IDI1, IDS, IER2, IER5, IFITM1,
IFITM2, IFITM3, IFRD2, IGF1R, IGFBP4, IGFBP7, IGHD, IGHM, IGKC, IGKV4-1, IGL, IGLJ3, IL1R2, IMP3, INSIG1, INTS12, IRAK1, ITGB4, ITGB5, JADE3, JARID2, JCHAIN, JMJD6, JPT1, KAZN,
KCTD12, KDM5D, KIAA0930, KIN, KIZ, KLF10, KLHL21, KPNA2, KRT15, KRT19, KRT6B, KRT7, LAGE3, LANCL1, LDLR, LEF1, LGR4, LPIN1, LSM5, LTBP2, LTF, MAN2B2, MAOA, MARCKS, MCM10,
MDFIC, MED6, MEIS2, METRN, METTL18, MGAT2, MICALL1, MKNK2, MNAT1, MRPL23, MSH6, MSLN, MSN, MT1F, MT1M, MTMR1, MUC5B, MXRA7, MYB, MYCBP, NAP1L1, NBL1, NCKAP1, NEDD9, NET1,
NFKBIA, NGDN, NME4, NMU, NOL11, NOP56, NPDC1, NQO2, NRIP1, NSFL1C, NTS, NUFIP1, NUP62, NUPR1, NXT1, OBSL1, ODC1, OXCT1, P3H2, P4HA1, PAK2, PCNA, PDE9A, PDGFC, PDLIM2,
PELO, PGGHG, PIGC, PIN1, PLAGL2, PLCB1, PLIN2, PLPP3, PLS3, PLXNB1, PNP, POLE2, PPBP, PPM1D, PRKCB, PRP4K, PSAT1, PSIP1, PSPH, PTPRO, PTRH2, RAE1, RARA, RBM3, RBPMS,
REEP5, RER1, RET, RGS5, RHOB, RHOBTB3, RPL22, RPP38, RRS1, RYBP, S100A8, S100A9, SAMSN1, SCAND1, SCG2, SCG5, SCGB2A2, SDC2, SDF4, SELENOW, SEPTIN10, SERPINA1, SFN, SFRP1, SGK1,
SH3BGRL3, SHMT2, SKP1, SLC15A2, SLC16A3, SLC25A1, SLC35E3, SLC38A2, SLC5A3, SLC5A6, SLC61A1, SLC6A8, SLC75A1, SLC7A7, SLN, SMG8, SNRPB2, SNX10, SNX11, SORBS3, SORD, SOX4, SPARC, SPATS2L, SPON1,
SPON2, SRGN, SSR1, SST, STK39, SUCLG2, SUV39H1, TACSTD2, TAF5, TBC1D9B, TBP, TCF4, TCF7L2, TCL1A, TCN1, TCTN1, TF, TFAP2C, TFF1, TFPI2, TGFA, THBS1, TIMM9, TLE1, TM4SF1,
TMC6, TMEM11, TMEM158, TMEM176B, TMEM45A, TMEM47, TMSB15A, TNPO1, TOMM34, TPD52L1, TPM1, TRAPPC3, TSKU, TSPAN4, TSPO, TSPYL5, TTC3, TTC39A, TUSC3, TWF1, TXLNA, TXNL4A, UBE2C, UBE2E3, UCP2,
USP10, VEZF1, VPS37B, VTCN1, WEE1, WSB2, XBP1, XIST, YTHDF1, ZFP36L2, ZMYM2, ZNF22
